CPC017 MCF7 24H-cyclosporine-10.0
Homo sapiens, Enrichr library LINCS L1000 Chem Pert

Set type: genes differentially expressed after treatment with a drug or compound
Resource: https://clue.io/

Up-regulated or higher (75):
ADAMTS7, XIST, ACSF2, INPP5D, RPA2, FBXL12, APEH, CEP76, RRP8, IL16, HCRTR2, ARHGAP12, HSD17B11, INVS, DLEC1, CBLL1, DNMT3L, PTK2B, PRKAG2, NPM3, BBLN, MAGOHB, CFH, CAV2, CACNG4,
RNF34, USP14, EPN2, CDC14A, ALDH3A1, KRT5, IL12A, STK10, CCDC144A, FERRY3, ASAP2, AOX1, CCR9, ADCYAP1, SNCA, EI24, IKBKB, ERLIN1, PMM2, TAF6, CACNG5, ADH5, BHLHE40, KIF15, ASRGL1,
PROS1, TCF12, KCNQ1DN, GAPDH, FOXF1, CPD, KDM4C, NPM1, AKR1C2, C5, DPF2, PNP, TBC1D1, ZWINT, UBQLN2, CDHR1, TRIM13, PLCE1, IMPDH1, APOE, ETV2, MVB12B, ALOX5AP, ARID5B, CCL25

Down-regulated or lower (125):
- JMJD6 (jumonji domain containing 6, arginine demethylase and lysine hydroxylase)
- GABRG2 (gamma-aminobutyric acid type A receptor subunit gamma2)
- ACTA1 (actin alpha 1, skeletal muscle)
- ATP6V1D (ATPase H+ transporting V1 subunit D)
- TEDC2 (tubulin epsilon and delta complex 2)
- TGFBR2 (transforming growth factor beta receptor 2)
- PPP1R13B (protein phosphatase 1 regulatory subunit 13B)
- CNOT4 (CCR4-NOT transcription complex subunit 4)
- COL5A1 (collagen type V alpha 1 chain)
- GK (glycerol kinase)
- ADAM5 (ADAM metallopeptidase domain 5 (pseudogene))
- NET1 (neuroepithelial cell transforming 1)
- TFDP1 (transcription factor Dp-1)
- EGFR (epidermal growth factor receptor)
- DNAJC1 (DnaJ heat shock protein family (Hsp40) member C1)
- H2AC6 (H2A clustered histone 6)
- GABPB1 (GA binding protein transcription factor subunit beta 1)
- GRK3 (G protein-coupled receptor kinase 3)
- CENPA (centromere protein A)
- ADCK2 (aarF domain containing kinase 2)
- DDX5 (DEAD-box helicase 5)
- DSP (desmoplakin)
- EED (embryonic ectoderm development)
- DYNC1H1 (dynein cytoplasmic 1 heavy chain 1)
- PAFAH1B3 (platelet activating factor acetylhydrolase 1b catalytic subunit 3)
- CCT5 (chaperonin containing TCP1 subunit 5)
- EIF4EBP1 (eukaryotic translation initiation factor 4E binding protein 1)
- ANXA3 (annexin A3)
- CYP2C9 (cytochrome P450 family 2 subfamily C member 9)
- CETP (cholesteryl ester transfer protein)
- FOLH1 (folate hydrolase 1)
- GNAS (GNAS complex locus)
- H2AC8 (H2A clustered histone 8)
- GAS7 (growth arrest specific 7)
- DEGS1 (delta 4-desaturase, sphingolipid 1)
- COL4A6 (collagen type IV alpha 6 chain)
- ALAD (aminolevulinate dehydratase)
- FXYD3 (FXYD domain containing ion transport regulator 3)
- HAMP (hepcidin antimicrobial peptide)
- OXCT1 (3-oxoacid CoA-transferase 1)
- KIAA0753 (KIAA0753)
- TIMM17B (translocase of inner mitochondrial membrane 17B)
- ADAM3A (ADAM metallopeptidase domain 3A (pseudogene))
- MYL9 (myosin light chain 9)
- TRAM2 (translocation associated membrane protein 2)
- H2BC5 (H2B clustered histone 5)
- ARMC8 (armadillo repeat containing 8)
- ALOX12B (arachidonate 12-lipoxygenase, 12R type)
- AGGF1 (angiogenic factor with G-patch and FHA domains 1)
- ARHGDIB (Rho GDP dissociation inhibitor beta)
- DDOST (dolichyl-diphosphooligosaccharide--protein glycosyltransferase non-catalytic subunit)
- FGFR2 (fibroblast growth factor receptor 2)
- KIFBP (kinesin family binding protein)
- CDKL5 (cyclin dependent kinase like 5)
- APAF1 (apoptotic peptidase activating factor 1)
- GPX7 (glutathione peroxidase 7)
- CD86 (CD86 molecule)
- LAGE3 (L antigen family member 3)
- AMD1 (adenosylmethionine decarboxylase 1)
- ACTR5 (actin related protein 5)
- ACTB (actin beta)
- ARL1 (ARF like GTPase 1)
- ACOT13 (acyl-CoA thioesterase 13)
- CES3 (carboxylesterase 3)
- SACK1E (scaffolding CK1 anchoring protein E)
- ASB1 (ankyrin repeat and SOCS box containing 1)
- APP (amyloid beta precursor protein)
- ARHGAP26 (Rho GTPase activating protein 26)
- SRC (SRC proto-oncogene, non-receptor tyrosine kinase)
- DLX4 (distal-less homeobox 4)
- ALOX5 (arachidonate 5-lipoxygenase)
- ADGRE3 (adhesion G protein-coupled receptor E3)
- FLJ11292
- CDH18 (cadherin 18)
- GDF2 (growth differentiation factor 2)
- GMIP (GEM interacting protein)
- ELK4 (ETS transcription factor ELK4)
- CNTLN (centlein)
- STAT5B (signal transducer and activator of transcription 5B)
- ANKLE2 (ankyrin repeat and LEM domain containing 2)
- CADM4 (cell adhesion molecule 4)
- CYP1A1 (cytochrome P450 family 1 subfamily A member 1)
- LSR (lipolysis stimulated lipoprotein receptor)
- CD47 (CD47 molecule)
- LINC01565 (long independently transcribed non-coding RNA 1565)
- CALR (calreticulin)
- PTPRC (protein tyrosine phosphatase receptor type C)
- DBN1 (drebrin 1)
- DCAKD (dephospho-CoA kinase domain containing)
- IL1B (interleukin 1 beta)
- DAXX (death domain associated protein)
- ALOX12 (arachidonate 12-lipoxygenase, 12S type)
- DR1 (down-regulator of transcription 1)
- ZC2HC1C (zinc finger C2HC-type containing 1C)
- MBTPS1 (membrane bound transcription factor peptidase, site 1)
- ELMO1 (engulfment and cell motility 1)
- CDC16 (cell division cycle 16)
- BCL2 (BCL2 apoptosis regulator)
- GNB3 (G protein subunit beta 3)
- IKBKE (inhibitor of nuclear factor kappa B kinase subunit epsilon)
- ANKHD1 (ankyrin repeat and KH domain containing 1)
- HLA-DMA (major histocompatibility complex, class II, DM alpha)
- ADCY1 (adenylate cyclase 1)
- MAPKAPK5 (MAPK activated protein kinase 5)
- PSME2 (proteasome activator subunit 2)
- H2AC4 (H2A clustered histone 4)
- BCL6 (BCL6 transcription repressor)
- DOT1L (DOT1 like histone lysine methyltransferase)
- PIP4K2B (phosphatidylinositol-5-phosphate 4-kinase type 2 beta)
- DUSP3 (dual specificity phosphatase 3)
- FERMT2 (FERM domain containing kindlin 2)
- GTF2A1 (general transcription factor IIA subunit 1)
- FUT2 (fucosyltransferase 2 (H blood group))
- ATP5MJ (ATP synthase membrane subunit j)
- CHRNA4 (cholinergic receptor nicotinic alpha 4 subunit)
- ATP8B4 (ATPase phospholipid transporting 8B4 (putative))
- AMH (anti-Mullerian hormone)
- COX5B (cytochrome c oxidase subunit 5B)
- ASNS (asparagine synthetase (glutamine-hydrolyzing))
- APPBP2 (amyloid beta precursor protein binding protein 2)
- CDC14A (cell division cycle 14A)
- GUCY1A2 (guanylate cyclase 1 soluble subunit alpha 2)
- GFI1B (growth factor independent 1B transcriptional repressor)
- C8A (complement C8 alpha chain)
- BCL2L1 (BCL2 like 1)
